Organism: Homo sapiens
Source: Enrichr library LINCS L1000 Chem Pert
Set type: genes differentially expressed after treatment with a drug or compound
Resource: https://clue.io/

Up-regulated or higher (41):
ZWILCH ALDH3A2 PRY PRR16 ARHGAP22 ZNF148 ARHGAP19 PUS7L PRPF18 CASQ1 APOOL GHR ASMT ADH5 TANC2 KARS1 YME1L1 KAT7 AASS MDN1 IFT122 CPD GATA1 H2BC8 ZSCAN5A
MARS1 MAPRE3 ABCA4 TCP11L1 PLCE1 CEP76 PRKX KCNK15 KBTBD11 AFM WASHC3 LGR4 KHDRBS3 HNRNPH2 MLEC PRR14

Down-regulated or lower (5):
- ABCG1 (ATP binding cassette subfamily G member 1)
- ARRB2 (arrestin beta 2)
- ATP6V1E1 (ATPase H+ transporting V1 subunit E1)
- DEPDC1 (DEP domain containing 1)
- GRTP1 (growth hormone regulated TBC protein 1)

Set: CPC006 PC3 24H-pf3845-10.0
